Organism: Homo sapiens
Source: Harmonizome dataset LINCS L1000 CMAP CRISPR Knockout Consensus Signatures
Set type: gene perturbation
Association: gene-gene associations by differential expression of gene A following perturbation of gene B
Measurement: gene expression by L1000 assay

Increased expression (250):
CXCL14, SSBP2, CHAC1, GSTM3, FGFR3, ID1, SEPTIN10, CADM1, SST, LAPTM4B, PRDX2, LRRC17, MECOM, CNN3, PDGFC, RPA3, DCK, FOXF1, PSMD10, GGH, ENO1, EIF4G1, S100A2, CHI3L1, SFN,
SDC2, FBLN1, FST, OIP5, SPRED2, COL4A5, P3H2, PLS3, SUB1, CD320, TXNDC9, IMPA2, RTN2, PDCD10, TMEM165, BEX3, FAM3C, HADHA, ACAT2, FASN, RNASE1, PAFAH1B1, EFHC2, AURKB, FBXO3,
TSPAN7, MAD2L1, LGR4, TMEM126B, CYBRD1, VBP1, HPGD, PRKAR2B, BTBD3, MED28, ANPEP, SPRY1, MFAP4, PKM, ADGRL2, GPC3, DLK1, CRIP2, PLD3, TENT4A, GARS1, EFEMP1, TCF21, FOXM1, THAP12,
KIF20A, COPS4, RCN2, ITGAE, NR2F1, LRIG1, NPTX2, VPS72, PCK1, S100A4, PDGFRA, TMEM106C, FOXF2, LYPLA1, CCND2, CAV1, HDAC3, LAMC1, NCAPD3, NDP, CXCL9, SLC2A4RG, CERK, AKR7A2, ACSL4,
TCEAL9, NXN, NDUFB6, SPRY2, STAT3, RAD51AP1, PLAT, ADARB1, ATF1, RXRA, BTG3, RANBP1, HOPX, SCD, COLEC12, CD40, SLIT2, SNRPB, BCAT1, GET1, INSIG1, TMSB15A, UBE2E3, NELL1, TIMM22,
GNAS, DUSP11, TMED7, CEL, HINT1, DHRS11, EGLN3, SLC37A4, ADAM9, FSTL1, NINJ2, PRKD3, COMMD8, ELN, LRRC40, FASTKD3, CD9, ITGB3BP, TMEM14A, CCNA2, ZEB1, FBN2, TIMP3, CHN1, SPTSSA,
CAPZA2, TSPAN12, BNIP3, NFATC3, TMX1, SEC23A, DNAJA3, PLAGL2, PSAT1, INSIG2, CCNF, WLS, DLGAP5, SLC7A1, HOXB6, ABCB6, PEX2, DCUN1D4, MAT2B, HILPDA, TARDBP, HTRA1, C1QA, NUSAP1, CDKN3,
IDO1, A2M, GLS, RBX1, PCOLCE2, COL3A1, IL1R1, CPE, TK1, MDFIC, PLPP3, NDNF, RERE, ASF1A, CTH, PDGFD, ASPH, GCG, COMMD10, TRMT5, PER3, RAB28, CKS1B, COL2A1, SKP1,
PPP1R3C, FBXO5, BIRC5, SOCS5, TFAP2A, SLBP, PPM1B, CRLF1, BCAT2, CRIM1, GLO1, DDR2, CBX3, CPB1, SI, NSD2, ANGPT1, ADK, TEX30, CEBPA, LCP1, POLE2, EIF4E, BDNF, LTBP1,
PTN, COMP, DEPDC1, ADORA2B, DTYMK, MEIS2, CGRRF1, SREBF1, PAK1IP1, ARNT2, DPYD, USP1, SKIC8, CIT, ASNS, DMD, SERPINI1, COL1A2, ENPP2, SUMO3, COL6A3, PRELID3B, MMP2, RP2, DHCR7

Decreased expression (250):
TFF1, HSPA1A, CXCL5, TCN1, TNFAIP3, SERPINA3, CXCL8, SLC1A1, LTF, CDKN1A, CXCL1, CRYAB, KYNU, KLF2, CYBA, LCN2, PROM1, RARRES1, ZMAT3, RNF128, TRIM22, MMP1, ISG20, MX1, CX3CR1,
S100A8, COBL, AKAP12, HMGCS1, KLK10, VCAN, EGR1, OPHN1, NPIPB3, FOSB, INHBA, BTG2, KLK11, ZNF91, INSR, IFI27, ADAMTS1, CST1, NEBL, PSMB8, SERPINB2, PDZK1IP1, METRN, IRS2, MVP,
HERC6, WDR7, SPOCK1, QPCT, SLC6A14, ALDH1A1, PAN2, STC1, THBS2, SERINC5, NKG7, NRCAM, KLHL24, ZNF721, PEBP1, SCD5, GABRP, RETREG1, IPO13, CFB, TPD52L1, LMCD1, CEMIP, POU2AF1, TIPARP,
CRIP1, BHLHE41, MMP7, TNFRSF10B, APOLD1, MUC5B, SOX10, KLK6, RPS27L, BTG1, NT5E, SHTN1, IL32, LAMC2, ZNF652, ZFP36, SERPINA1, KCNJ16, IL1B, DDB2, F5, PSAP, ZNF430, FYB1, S100A12,
TAP1, KLF6, IFI6, ALCAM, LIPG, COX7A1, ETFB, GPRC5B, HSPH1, CAPN3, POLDIP2, EIF5A, MAFB, LXN, SERPINB9, BIK, MYCL, PSMB9, OAS3, CRK, KLRK1, TNFSF13, FOSL2, FXR1, TCF7,
PCBD1, SFRP4, MICAL1, RHOB, TGFA, S100A7, HMOX1, CD79A, PHLDA2, KCNJ15, TFPI2, CCL5, MT1X, HSPA6, KRT14, BAZ2B, GREM1, RNASET2, LCK, PTPRE, NDRG2, ABAT, RELB, CHI3L2, SLC12A2,
CSTA, PIK3IP1, SERPINB5, UBE2L6, SAMD9, CLEC11A, DEFB1, CLDN7, CERS6, CSGALNACT1, ZKSCAN1, TUBB2A, IFIH1, CORO1A, AMACR, NARS1, PI3, YPEL5, STAT1, LONP2, HOMER3, HSPB8, HSPB1, S100A9, MNDA,
GUSBP3, ADD3, DNAJB1, IQCK, CD37, H2BC5, LILRA2, OAS1, OAS2, HIGD2A, DHRS7, SLC25A37, LAT2, FIS1, PMAIP1, SELL, NCF2, SPR, AKIRIN1, TM9SF3, CHMP2A, LETMD1, ZNF318, MSMB, IRF7,
F3, ZBTB38, OGA, PRKCQ, TRIM16, MMP3, FGB, SMAD2, RAB29, ISG15, THEMIS2, ECM1, MAPKAPK2, TDRD7, TAF10, PMP2, CYBB, FPR1, NRN1, LINC00623, SAT1, APOL2, SLC5A6, CD93, IFIT3,
FA2H, IRF9, EEIG1, ZC3H12A, BLNK, BCAS1, FKBP11, CXCL3, KRT7, ANO1, GSTK1, HLA-DRB1, ADA, INPP4B, ZNF160, EIF4B, LAMP3, CTSS, KDSR, TBC1D4, CXCL2, CD55, PARP12, EIF2S3, PLAUR

Gene list: OXTR
oxytocin receptor. The protein encoded by this gene belongs to the G-protein coupled receptor family and acts as a receptor for oxytocin. Its activity is mediated by G proteins which activate a phosphatidylinositol-calcium second messenger system. The oxytocin-oxytocin receptor system plays an important role in the uterus during parturition. [provided by RefSeq, Jul 2008] (NCBI Entrez Gene Database, 5021)
Link: https://ncbi.nlm.nih.gov/gene/5021
